Organism: Homo sapiens
Source: KEA3, L1000FWD kinase drug targets library
Content: genes that change under drugs that target the kinase (L1000)

Genes (462):
AASDHPPT, ABAT, ABCC5, ACADVL, ACD, ACSL1, ACTG2, ACTR3, ADCY1, ADD3, ADGRE5, ADGRL2, ADH1B, ADORA2B, AGT, AK4, AKAP13, AKR1B1, AKR1B10, AKR1C3, ALCAM, ALDH1A3, ALDOC, AMMECR1, AMPH,
ANO1, ANO10, ANP32E, ANXA1, ANXA4, AOC1, AP2A2, APLP2, APOC1, AQP3, ARF4, ARG2, ARHGDIB, ARHGEF40, ASAH1, ATP11B, ATP1B3, ATP2B4, ATP8B1, ATRX, BANK1, BASP1, BBOX1, BCL3, BCL6,
BHLHE40, BIN1, C3, C6, CASP6, CAT, CBS, CCL20, CCL5, CCL8, CCN3, CCT2, CD38, CD47, CD69, CD99, CDC25B, CDC42EP4, CDH6, CDK1, CEACAM6, CEMIP, CENPE, CFB, CFD,
CFI, CFLAR, CHD9, CHST2, CLDN10, CNPY2, COL16A1, COL9A2, COL9A3, CP, CPNE1, CPS1, CRABP2, CREG1, CREM, CRISPLD2, CRK, CRYAB, CRYM, CSGALNACT1, CTTN, CXCL10, CXCL11, CXCL12, CXCL13,
CXCL2, CXCL9, CYB561, CYP2E1, DAB2, DACT1, DBN1, DCK, DCN, DCTD, DDOST, DESI2, DHDDS, DKK2, DKK4, DNAJB2, DPYD, DSG3, DST, DYNC1I1, EBP, ECHDC3, EFNA1, EIF5B, EMC1,
EMP1, EMP3, EMX2, ENC1, ENPEP, ENPP1, ENPP4, ENSA, EPHB2, ETFB, FABP5, FADS1, FAM117A, FCGRT, FGL2, FKBP11, FLNB, FMO2, FOLR1, FOXN3, FRMD4B, FST, FUT4, FXYD3, FYB1,
FZD10, GALNT14, GALNT6, GATA3, GATA6, GBA3, GBP1, GDI2, GLIPR1, GM2A, GNPTAB, GOLGA8A, GOLGA8B, GOLGA8H, GOLPH3L, GPNMB, GPRC5A, GREB1, GREM1, GRHPR, GRN, GRWD1, GSTA1, GSTM3, GSTT2,
GUCY1B1, GZMA, GZMB, H2AC6, H2BC12, H2BC12L, H2BC5, H2BC6, HACD1, HBEGF, HDAC1, HES1, HLA-DPA1, HLA-DQA1, HLF, HMGCS1, HOPX, HOXC6, HPGD, HRH1, HS3ST2, HSPH1, HTATIP2, IDO1, IER5,
IFI30, IGFBP2, IGFBP3, IGFBP5, IGKV4-1, INHBA, INPP5F, IPO13, ITFG1, ITGA6, ITGA7, ITGBL1, ITPR3, KAZN, KDM3A, KLF2, KLHL21, KLK10, KLK11, KLRB1, KRCC1, KRT14, KRT15, KRT16, KRT17,
KRT18, KRT19, KRT4, KRT5, KRT6A, KRT6B, LAMP1, LAPTM5, LARP4B, LCN2, LEF1, LGALS3BP, LGR5, LILRB2, LITAF, LRP4, LRRFIP1, LTBP1, LTBP2, LTBP3, LTBP4, LUC7L3, LYZ, MAB21L2, MAFF,
MAGEA4, MAN2B2, MAOB, MARCHF8, MB, MBP, METRN, MFAP2, MICALL2, MICB, MMP1, MMP12, MMP7, MPC2, MPPED2, MPZL2, MSRB2, MTRR, MYB, NAAA, NAB1, NAMPT, NAV2, NBPF10, NCAM1,
NCBP1, NCF1C, NDRG2, NEFH, NELL1, NFKBIA, NIBAN1, NNMT, NPRL2, NPY1R, NQO1, NR4A3, NRN1, NSUN5, NSUN5P1, NSUN5P2, NTRK2, NUP133, NUPR1, OGFOD1, OPTN, PACSIN3, PAN2, PAPSS2, PARP2,
PATJ, PCDH9, PCSK5, PCSK6, PDCD2, PDCD6, PDIA3, PDLIM5, PDPK1, PDZK1IP1, PEG10, PENK, PGK1, PI3, PLAT, PLCB3, PLK2, PLOD2, PMEPA1, PMP22, PNISR, PNMA2, PNN, POU4F1, PPID,
PPL, PPP1R16B, PRDX6, PRKAR2B, PRKCSH, PSD3, PSMD6, PTHLH, PTMA, PTP4A2, PYCR1, RAB11FIP2, RAB21, RAC1, RALGPS1, RAMP1, RASSF4, RBKS, RBM25, RBPMS, RCAN1, RFNG, RFTN1, RFX5, RGS13,
RGS5, RNASE2, RNF43, RPL37A, RPL38, RPS11, RPS4Y1, RRAS2, RSAD2, RTN3, S100A11, S100A6, S100A7, S100A8, S100A9, S100P, SAT1, SCAND1, SCEL, SCGB1D2, SCGB2A1, SCPEP1, SCUBE2, SDC4, SEMA6A,
SERINC5, SERPINB2, SERPINB3, SERPINE2, SINHCAF, SLC14A1, SLC2A3, SLC39A4, SLC3A1, SLC43A3, SLC4A4, SLC6A8, SLPI, SMTN, SNAP25, SNHG14, SNX10, SORBS2, SORL1, SOSTDC1, SPON1, SPRR1A, SPRR3, SPRY1, SQOR,
SRPX, SRRM2, SRSF5, SRSF6, SRSF7, SSBP2, STAB1, STAT1, STAT3, STC1, STC2, STMN1, STT3A, SYNE2, SYNM, TACC1, TACSTD2, TAP1, TCTN1, TDO2, TEX10, TFAP2C, TFPI, TGFBI, TGM2,
THBS4, TIMM8B, TM4SF4, TMBIM6, TMEM109, TMEM45A, TNFRSF25, TOP2A, TP53, TP53BP2, TPD52L2, TPM4, TPMT, TRAK2, TRBC1, TRIM14, TRIM29, TXNIP, TXNL4B, TYMP, U2SURP, UAP1, UGCG, UGT8, VEGFC,
VGLL1, VSIG4, VTCN1, VWA5A, WARS1, WASF3, YWHAE, ZBTB10, ZFAND5, ZNF217, ZNF552, ZNF747

Set: PRKACA CPC017 SKB 24H:BRD-A94624445-236-02-2:10
